Organism: Homo sapiens
Source: CM4AI KOLF21J CRISPRi Gene Perturbation Atlas, Harmonizome

Up-regulated genes (267):
ABCA2, ABHD1, ABHD13, ABI1, ABI3, ACP4, ACP7, ADAM33, ADAT3, ADCK5, ADGRL4, ADORA1, AKR1C2, ALDH1A2, ALDH3B1, ALDOA, ALX3, ALX4, AMER2, ANGPT4, ANKRD61, APAF1, APLN, APOBEC3H, AQP6,
ARSH, ATP13A2, BAIAP3, BEAN1, BMP8B, BMPR1B, BNIP3, BTD, BTG4, C17orf100, C19orf67, C1orf116, C1QTNF7, C20orf203, C8orf74, CACNG3, CAGE1, CALHM5, CAPN14, CCDC152, CCDC180, CCNDBP1, CD38, CD5, CDH17,
CDH22, CEP70, CFAP70, CFHR3, CHAD, CIB2, CIMAP1B, CLCF1, CLDN18, CLEC19A, CNTN3, CPA2, CPED1, CPHXL, CRABP1, CRYBA1, CTDSP1, CTF1, CXorf65, CYP2A13, DAO, DDX47, DHH, DHX58, DMRT1,
DPEP1, DUSP15, DYRK3, ECEL1, EFCAB12, EIF3CL, EIF4G2, ELK3, ENPP6, EPCIP, EQTN, ERFE, EXOC3L1, FAM131C, FAM240C, FBXO43, FGF20, FGF23, FIMP1, FMOD, FN3KRP, FOLR1, FOXC1, FOXS1, FXYD5,
GABRR1, GET4, GOLGA8H, GPATCH3, GPR12, GPR149, GPRC6A, GSTT2, GSTT2B, GYPE, HNRNPDL, HNRNPK, HSPB2, IDUA, IFT70A, ITGB7, KCNA7, KCNE1, KCNK10, KLHDC10, KLK13, KLK4, LAMA1, LAMTOR3, LMOD3,
LONRF2, LORICRIN, LOXHD1, LRRC56, LRRTM2, LYSMD2, MANSC4, MEIKIN, MEIS2, MELTF, MIS12, MRPL15, MRPL16, MTCH2, MUC20, MUCL3, MYH11, MYO1G, NANOS3, NFAM1, NHLH1, NIBAN3, NKPD1, NLRC3, NLRP3,
NOS2, NPIPA9, NPIPB8, NRGN, NRN1, NTRK1, NUP85, OLAH, OLIG1, OR2A1, OR2D3, OR52N2, OTUD6B, OTUD7B, OXGR1, PANO1, PCARE, PCDH17, PCDHGA9, PCDHGB4, PDE11A, PDYN, PFN4, PGAM2, PHLDA3,
PIERCE1, PITPNC1, PITX2, PKP3, PLD6, PLEK2, PLEKHG7, POU2F3, PPA2, PPP1R14C, PRPF31, PRR4, PRSS51, PSKH2, PTAFR, PTX3, PYGO1, RAC2, RAET1E, RAG2, RASL11A, RBBP8NL, REN, RETNLB, RFPL1,
RGS22, RHOA, RNASE9, RNF123, RPL3L, RSPH4A, SAMD5, SAPCD2, SCART1, SCN10A, SCRIB, SEL1L2, SESN1, SFXN2, SH2D4B, SIX1, SLC46A3, SMCO2, SMIM19, SMIM39, SOSTDC1, SPATS1, SPEGNB, SPINK14, SPINT3,
SPMAP1, SPMIP3, SSH1, SSTR1, SUCLA2, SUGP2, TAS1R1, TAX1BP1, TBCEL, TFAP4, THPO, TMEM190, TMEM255A, TMEM72, TNFRSF1B, TOMM34, TPTE, TRIM73, TSC22D1, TSSK6, TTR, TUBA3D, TUBB1, TXNDC9, UGT1A8,
ULBP1, UMODL1, VCX, VN1R1, VTCN1, WDR93, WFDC1, ZBBX, ZFP3, ZFYVE21, ZFYVE28, ZNF296, ZNF365, ZNF551, ZNF582, ZNF641, ZNF750

Silenced gene: PRXL2B
